# UBP-302

Organism: Homo sapiens
Source: Enrichr library LINCS L1000 Chem Pert Consensus Sigs
Set type: genes differentially expressed after treatment with a drug or compound
Resource: https://maayanlab.cloud/sigcom-lincs/#/Download

Up-regulated or higher (248):
AACS ACTA2 ADAMTS5 ADIRF AEBP1 AHR AIM2 ALCAM ALDH1A2 AMIGO2 ANXA1 ANXA2 AOC3 ARHGEF3 ARID4B ASAP1 ASB9 ASCC3 ASPN ATAD2 ATG3 BAD BAZ1A BCHE BID
BTG3 C2CD5 C3 C7 CALCRL CALD1 CAND1 CAV1 CBFB CBX1 CCDC86 CCL19 CCL21 CCNE2 CD36 CD40 CD93 CD99 CDC25A CDH5 CFAP20 CFI CIAPIN1 CKLF CLDN8
CLEC11A CLEC2B CLN5 CLTB COG2 COG7 COL10A1 COL11A1 COL14A1 COL15A1 COL5A2 CPE CRABP2 CSTA CTSH CTSK CXADR CXCL13 DAXX DCN DCTPP1 DDX21 DHCR24 DIAPH1 DIO1
DKK2 DSP EHD4 EIF4G1 EIF5A EMCN EMP2 ENAH ENPP1 ENPP2 EXOC2 FABP4 FBXO11 FCGR2A FDPS FGF13 FGL2 FKBP5 FRZB GALNT3 GASK1B GIMAP6 GNAS GNS GPNMB
GSTM3 GUCY1A1 HHEX HMGCS1 HOXC6 HSPD1 ID1 ID4 IFI16 IFI27 IFI44 IFIT1 IGF1 IGFBP5 IL6R IL6ST JMJD1C JPT1 KCTD12 KIF14 KIT KRR1 KRT14 KRT18 KRT19
KRT81 LAMB1 LAMC2 LDB2 LDLR LMNB1 LMO2 LONP2 LPAR6 LPP MAF MAFB MAGEA12 MAGEA3 MAGEA6 MARCKSL1 MATN2 MCAM MFAP5 MGP MMRN1 MRPS7 MS4A6A MSMO1 MT2A
MXRA5 MYH10 MYLK NAAA NAT1 NELL2 NID1 NLGN4X NOLC1 NPM3 NR2F6 NUP107 OGN P2RY14 PALLD PAQR3 PARP2 PDLIM3 PEG3 PGAM1 PHTF2 PIGB PIP PKIA PLAT
PLK1 PLXNC1 PMP22 PRDX2 PRNP PTGER4 PTGIS PTHLH PTTG1IP RABEP2 RAD51C RAD54B RAI2 RAP1B RARRES2 REEP1 RFXANK RGS5 RIOX2 RPL39L RUNX1T1 RXYLT1 S100A2 SAC3D1 SAMHD1
SAXO6 SCGB2A2 SDC2 SERPINA5 SERPINF1 SFRP4 SGK1 SHCBP1 SHQ1 SLPI SNAI2 SP110 SPARC SPARCL1 SPINT2 SPON2 STAP2 STAR TAF1A TBC1D31 TBX2 TFAP2C TFDP1 TFPT TFRC
TIAM1 TIMP3 TLR4 TNFSF10 TOX3 TPH1 TRIM14 TRIM8 TSPAN7 TUBB6 UBE2C UBE2S UBR7 USP1 USP22 VCL WT1 XPO7 ZDHHC6 ZFPM2 ZNF281 ZNF512B ZWINT

Down-regulated or lower (248):
CD82, AKR1C2, HOXB5, SF3B4, SQSTM1, HMOX1, EYA1, IKBKE, MCF2L, SLC4A1, CAMP, IPO13, FGFR3, MRPS2, PLBD1, TRAF5, ARHGEF4, NCKAP1L, HBD, XYLT1, TENT4A, CLIP2, PIM1, ASNS, LPIN1,
BLVRB, NKG7, COL9A2, PRF1, SERPINB2, COL4A5, PAQR6, PAX6, DMPK, ABHD4, MPP1, BASP1, POF1B, GSAP, WBP2, HDDC2, ATP2A3, HOXB6, NPIPA1, ZMIZ1, ATP1A2, GSTA4, CAPN3, LGR5, HUWE1,
ENG, CEACAM8, IFITM1, CDK19, TST, PILRB, NBPF10, CIZ1, BTG2, ACTC1, ALDH2, IDH2, ELANE, BPI, PGC, ATP2A2, NCF4, PPBP, PFN2, USH1C, CD8B, TALDO1, YPEL5, CASP7, MMP8,
MOXD1, TMPRSS2, PBXIP1, ME3, ABCC4, CACNA2D2, TNK2, GPATCH8, PTP4A3, ANPEP, POLR2I, COL5A3, RASGRP1, GSTP1, S100A12, S100A8, RALGDS, ABCA2, TNFAIP2, EPN2, LDHB, TMEM176A, DEFA4, LTF, CLU,
FOXC1, SEMA4D, CHD7, ALDOA, NEFH, SLN, NAV2, IL2RB, WNT5B, PIP5K1C, ECM1, PKM, POLR1D, RAG1, CHIC2, LST1, SIX2, MAP7, SH3BGRL, COXFA4, CD9, TRIO, EIF3F, CD8A, LACTB2,
CA12, PTPN13, CGA, AK1, APOC1, CIT, DRAM1, TXN, PF4, AMACR, IGLL1, ACSM3, BTG1, GABARAPL1, PLEKHB1, ABCC3, EHD2, MPZL2, IKZF1, NGRN, AKR1C3, ATP11B, SECISBP2L, RNF167, SMPDL3A,
PHLDA1, HP, CALCOCO1, PAIP2B, MORF4L2, RUBCNL, ATP10B, LCN2, CFTR, MAOB, RPS6KA2, HLA-DQA1, NPY, BIN1, DHDDS, HTATIP2, TFF3, TTC39A, LPAR1, WIPI1, SIK1, ACAA2, SYNGR3, FBN2, LTBP1,
REC8, BLNK, CD59, ADCY2, CST7, SFTPB, MGLL, PCDH9, FOXG1, PPP1R3C, FAM193B, NRIP3, CCDC92, SLC1A3, PDZK1IP1, ATP6V0A1, CTSV, CLTA, RABAC1, BAALC, IGF2BP3, TESC, BEX1, GSE1, SOD2,
ZBTB18, TMEM231, ANAPC2, RTN2, PDE4DIP, ARHGAP22, ALOX5, MCOLN1, ADM, NYNRIN, PLAGL1, NOTCH1, MMP7, RPS17, NRIP1, CPSF1, CHAC1, SPINK1, DLK1, S100A9, EML3, FPGS, CHI3L1, KCNJ2, TMEM63A,
TRAF1, TM4SF4, PHYH, KRAS, AGTR1, PROM1, UCHL1, ZDHHC11, KMT2B, CDK5RAP3, SEMA4C, AMPD3, EREG, BCL3, SDHA, AHSP, MORF4L1, FGR, HIP1R, SLC4A4, PRDX1, TCEAL9, SRC
